# Mcf7 Treated Abemaciclib Sr11302 GSE157214 2

Organism: Homo sapiens
Source: Enrichr library RNAseq Automatic GEO Signatures Human
Set type: genes differentially expressed between conditions of a GEO RNA-seq study

Up-regulated or higher (250):
AACS, ABAT, ABCC10, ACAA1, ADAMTS9, ADGRG1, AGRN, AK4, AL513122.2, AMDHD2, AMZ1, ANKRD52, ANTXR2, ANXA9, AOX1, AREG, ARMCX3, ARMCX6, ARRDC4, ATP13A2, ATP6V0E2, ATP8A2, B4GALNT3, BAG3, BCAR1,
BHLHE40, BID, BMPER, BSCL2, C14orf132, C1QTNF6, CA12, CACNG4, CAMK2B, CCND1, CD59, CDC42BPG, CELSR1, CELSR2, CEMIP2, CERCAM, CH507-9B2.5, CHPF, CHPF2, CLIC3, CLN8, CLSTN3, CLU, COL12A1, COL18A1,
COL4A5, COL5A1, CPE, CRIP2, CSRP1, CTSA, CTSD, DCDC2, DDAH1, DGKQ, DOK7, EEF1A2, EGR3, EHD1, EIF4G1, ELOVL2, EME2, ENTPD8, ESPN, ESRP2, ETNK2, EVPL, FBXL6, FGFBP2, FGFR3,
FGFR4, FHOD1, FITM2, FOXC1, FREM2, G6PD, GALNS, GBE1, GGT1, GGT6, GLA, GLMP, GPR153, GPX3, GREB1, GSN, GSTM3, H2BC12, H4C8, HECW2, HGD, HHIPL2, HR, IFI6, IGSF3,
JAK1, KIAA0513, KIF12, KIF5C, KIFC2, KREMEN2, KRT18, KRT19, KRT8, KRT80, L1CAM, LAMB1, LAMP1, LAMP3, LASP1, LGR4, LIPA, LONRF2, LPCAT1, MAN2B2, MAOB, MFSD1, MGP, MICB, MINK1,
MOCS2, MT-ND5, MTSS1, MUC5B, MYORG, NBPF10, NBPF15, NBPF20, NCDN, NCKAP5L, NEU1, NMNAT2, NOMO1, NR2F1, NUDT16L1, OLFML3, OPTN, OSGIN1, P4HA2, PAM, PAPSS2, PARD6B, PCSK1N, PCSK6, PCSK7,
PDZK1, PFKFB3, PGLYRP2, PHLDA1, PIK3C2B, PIP4K2C, PISD, PKIB, PKM, PLA2G15, PLBD2, PLK2, PLOD1, PLXNA1, POLR2L, PPIC, PPL, PPP1R3C, PRICKLE2, PROM2, PRSS22, PSAP, PTGES, PXDN, QPRT,
QSOX1, RAB31, RAB43, RALGAPA2, RAP2C, RAPGEFL1, RBM25, REEP6, RET, RHOB, RHOD, RHOV, RHPN1, RP11-295K3.1, RSPH1, S100A10, SCARB1, SCPEP1, SCUBE2, SEC14L2, SELENOO, SELENOW, SEPTIN5, SERPINA1, SERPINA3,
SERPINA5, SH3BGRL, SLC16A6, SLC19A2, SLC1A1, SLC22A31, SLC25A18, SLC26A2, SLC29A4, SLC2A1, SLC39A8, SLC9A7, SNCG, SNED1, SOX9, SP110, STC1, STS, SULF2, SUSD2, TBC1D24, TENT5B, TENT5C, TFF1, TFF3,
TFRC, THRSP, TIMP1, TINCR, TM7SF2, TMED3, TMEM164, TMEM63A, TMEM63C, TMEM64, TOM1L2, TPRG1L, TSLIG3A, TSPAN4, TST, TUBB3, UBL3, UGT2B15, UPK3B, VPS18, VRK2, WDR77, WFS1, WIPI1, ZNF778

Down-regulated or lower (250):
ABCG1, ACBD6, ADM2, ANP32B, ANP32E, APIP, ARHGAP11A, ARHGEF2, ASNS, ASPM, ATP2C2, AURKB, B3GNT5, BIRC5, BRAF, BRINP2, C17orf58, CABLES1, CASC3, CCDC59, CCNA2, CCNF, CCNI, CD55, CDC25B,
CDC25C, CDC42EP1, CDC45, CDCA5, CDCA7, CDCA7L, CDCA8, CDK1, CDKN1B, CDKN2C, CDKN3, CDT1, CEBPB, CEBPG, CENPF, CENPH, CENPU, CEP55, CEP57, CHD3, CIT, CKAP2L, CKS1B, CLGN, CLSTN2,
CNN2, CNTNAP2, CTCF, CTDSP2, CTNNAL1, CYTH2, DAZAP1, DBNDD2, DBP, DCPH1, DDB2, DDIT3, DEK, DHPS, DHRS13, DLGAP5, DRAM1, DUT, ECI1, EIF1, EIF2A, EIF4EBP1, ENPP1, EPHA3, ERBB3,
ESPL1, ESRP1, EXOSC8, FAF1, FANCE, FBXO5, FGD1, FLOT1, FN1, FOXM1, FOXN3, GABPB1, GATAD1, GFRA1, GMPS, GPR160, GPSM2, GTPBP1, GTPBP2, H1-0, H1-10, H2AC20, H2AC25, H2AZ2, HADH,
HAUS4, HIRIP3, HMGB2, HMGN2, HMMR, HNRNPA1, HNRNPH3, HNRNPUL1, HSDL2, IGFBP5, IMPA2, INPP5J, IQGAP3, IRS2, JADE1, KIF11, KIF14, KIF15, KIF20A, KIF22, KIF2C, KIFC1, KITLG, KLHDC2, KNSTRN,
KRTCAP3, LMNB1, MACROD1, MACROH2A2, MAP2K5, MARS1, MCUB, MED30, MKI67, MND1, MTHFD1L, MTHFD2, MXD3, MYBL2, NCAPD2, NCAPG, NCAPH2, NDC80, NDE1, NEK2, NET1, NEURL1B, NFKBIL1, NIPSNAP2, NR1D1,
NR1D2, NRM, NSD2, NSMCE2, NUDT21, NUF2, NUPR1, NUSAP1, ORC1, PACSIN3, PBK, PCBP2, PCDH1, PCGF1, PCIF1, PCK2, PCLAF, PCNA, PHF19, PHGDH, PIMREG, PKMYT1, PKN1, PLK1, PNKP,
POLR3C, PPP2R5D, PRC1, PRIM1, PRR11, PSIP1, PSRC1, PTMS, PTTG1, R3HDM2, RACGAP1, RAD21, RBMX, RCN1, RFC4, RMND1, RNF130, RP11-437B10.1, RRM2, RSL24D1, SARS1, SERPINB1, SET, SF3A2, SF3A3,
SGCE, SHMT2, SINHCAF, SKA2, SLC1A4, SLC43A1, SLC6A9, SLC7A11, SMC3, SMC4, SNRPA, SOCS2, SORBS3, SPC25, SSRP1, STAG2, STMN1, SUN2, TCEA1, TCEA3, TCF19, TFAP4, THBS1, TKT, TLE2,
TMPO, TNNT1, TOP2A, TP53I11, TPX2, TRIB3, TRIQK, TROAP, TSEN15, TTC7B, TTK, UBA2, UBALD2, UBE2C, UBE2T, UNC5B, USP1, VEZF1, XPOT, YARS1, ZNF358, ZNF395, ZNF496, ZNF704, ZNF740

Study: GSE157214
